Organism: Homo sapiens
Source: Enrichr library LINCS L1000 Chem Pert
Set type: genes differentially expressed after treatment with a drug or compound
Resource: https://clue.io/

Up-regulated or higher (56):
- CBX8 (chromobox 8)
- CACYBP (calcyclin binding protein)
- ITGB5 (integrin subunit beta 5)
- GMNN (geminin DNA replication inhibitor)
- CBFA2T2 (CBFA2/RUNX1 partner transcriptional co-repressor 2)
- BABAM2 (BRISC and BRCA1 A complex member 2)
- PLPP3 (phospholipid phosphatase 3)
- DYRK1A (dual specificity tyrosine phosphorylation regulated kinase 1A)
- ABI2 (abl interactor 2)
- DDX18 (DEAD-box helicase 18)
- SPAG4 (sperm associated antigen 4)
- BAX (BCL2 associated X, apoptosis regulator)
- CCNC (cyclin C)
- BUB1 (BUB1 mitotic checkpoint serine/threonine kinase)
- PTK2B (protein tyrosine kinase 2 beta)
- CLTA (clathrin light chain A)
- EP400 (E1A binding protein p400)
- NAXD (NAD(P)HX dehydratase)
- CRISP3 (cysteine rich secretory protein 3)
- GABBR2 (gamma-aminobutyric acid type B receptor subunit 2)
- CPNE6 (copine 6)
- CA12 (carbonic anhydrase 12)
- DTL (denticleless E3 ubiquitin protein ligase adapter)
- CPOX (coproporphyrinogen oxidase)
- ACTG1 (actin gamma 1)
- NOTCH1 (notch receptor 1)
- CDC20 (cell division cycle 20)
- SPP1 (secreted phosphoprotein 1)
- AGO2 (argonaute RISC catalytic component 2)
- CLCN7 (Cl-/H+ antiporter 7)
- BSPRY (B-box and SPRY domain containing)
- GUF1 (GTP binding elongation factor GUF1)
- CRK (CRK proto-oncogene, adaptor protein)
- CDK4 (cyclin dependent kinase 4)
- CLPX (caseinolytic mitochondrial matrix peptidase chaperone subunit X)
- CHML (CHM like Rab escort protein)
- STK10 (serine/threonine kinase 10)
- BATF (basic leucine zipper ATF-like transcription factor)
- HUS1 (HUS1 checkpoint clamp component)
- CDK2 (cyclin dependent kinase 2)
- ITGB6 (integrin subunit beta 6)
- ERAP1 (endoplasmic reticulum aminopeptidase 1)
- KIAA0753 (KIAA0753)
- PMM2 (phosphomannomutase 2)
- TRAP1 (TNF receptor associated protein 1)
- GYPA (glycophorin A (MNS blood group))
- DSG2 (desmoglein 2)
- MSH6 (mutS homolog 6)
- A4GALT (alpha 1,4-galactosyltransferase (P1PK blood group))
- RPL39L (ribosomal protein L39 like)
- DNAJC9 (DnaJ heat shock protein family (Hsp40) member C9)
- RMC1 (regulator of MON1-CCZ1)
- SMC1A (structural maintenance of chromosomes 1A)
- CHRDL1 (chordin like 1)
- CGGBP1 (CGG triplet repeat binding protein 1)
- CACNA1D (calcium voltage-gated channel subunit alpha1 D)

Down-regulated or lower (66):
CLDN15 IPO7 MIS18A BMP10 C2CD2 CLN5 ITGA8 KHDRBS3 IFI44L WASHC3 IFT74 MBNL1 LAMP2 HTR3A KAT8 AK2 ADAM3A STAT5B PKLR IFNA2 MYL9 JMJD7 CHRNA4 COPZ1 FAM234B
NPAS1 RPA1 SLC14A2 NUP133 IFNW1 BCR CES3 RREB1 CDC14B ACAA2 PIGB CAPN10 BCLAF1 TIMM17B BAD DUSP3 GZMK MAPKBP1 IGF2R REEP4 NALF2 KAT7 PECR LOX CYP51A1
ALDH9A1 DMWD EPOR DAXX HTR2C CLSTN1 CLEC1B ALDOA DTX2 IL6ST PLEKHH3 PRY AGK RADX NPEPL1 CDKL5

Gene set: CPC013 ASC 24H-BRD-K80786583-10.0
